Gene list: SB-222200
Species: Homo sapiens
Database: Harmonizome dataset DeepCoverMOA Drug Mechanisms of Action
Link: https://pubchem.ncbi.nlm.nih.gov/compound/6604009
Set type: drug perturbation
Association: gene-small molecule associations by differential expression of gene following small molecule perturbation
Measurement: protein expression by mass spectrometry

High expression (100):
COL6A3, HSP90AB4P, TUBAL3, ACD, DEGS1, ALAS1, PLIN2, VHL, COL11A1, ZMYM5, ARFIP1, BBS4, PMS1, TMEM200A, PRDM4, MYT1, LEPROTL1, CYP51A1, ERICH5, TPM4, USP31, SPOPL, CCND3, BDNF, SLC38A2,
SLC16A7, DUSP22, ABHD5, KLHL15, ABCC9, MAML1, AP1S2, C9orf72, ABCA7, GCNT1, IQCJ-SCHIP1, KLHL24, PLEKHA8, FAM221A, CDC25B, LZTS1, LRP1, FAM133B, USP53, ATF2, SON, ACAP3, SLC25A14, LAMA1, NAPEPLD,
CNOT8, SH2B2, MNT, MCPH1, STARD9, TMEM242, RAB26, MGA, ADAMTS7, CALB2, NECTIN3, MED26, ARHGEF37, ABHD15, KLHL18, RGN, LOXL2, PIAS3, H1-6, ADGRF1, PCBP4, F3, SLC6A8, SPIDR, PKM,
ATG12, ARL16, STOM, F2R, FAM76A, UCHL5, SAMD4A, SYNGAP1, VIM, ZNF408, DNAJB5, ODC1, PHLDB3, MCTP2, SMURF1, CNTROB, KIAA0825, BCL2L12, POLR2I, TBC1D13, GCH1, NAIF1, CERK, NR2F2, ERVK3-1

Low expression (99):
ZSCAN32 TAFAZZIN TTLL4 CPLANE1 ZEB1 COL17A1 CNEP1R1 ELK4 DMD KMT2B FUNDC1 TTC9C SLC30A6 PREX1 ADCY10 LIME1 COX7A2 KSR2 CALD1 CDKN1B ZBTB4 AMPD1 FAM120C PLA2G6 FTL
DYNC2I1 NPHP3 ZFP36 RAB11FIP4 MYH13 PLXNB1 PET117 JDP2 ELF3 RAB27B TMEM120A BBS1 SLC41A2 FAM161A NR4A2 FBXL4 ALG12 ARHGAP23 AZGP1 ACE GEMIN2 TBX3 DEDD ZNF446 SPATA13
SBSN ADIRF BEND7 ICOSLG L1RE1 ISCA2 VPS37C SNRPC RNF13 DHRSX PMS2 LRRC8B CACNA2D2 TMEM39B BRSK2 PLEKHG5 FADS1 AMACR CCNG1 TMEM222 DMTN PEX13 MR1 ADPRH ABHD4
ZNF274 PRPF40B RCAN3 LINS1 CREBZF PPP1R26 PAH GPATCH3 C1orf226 WIPI1 CETN1 NME6 ACTR1B ZDHHC8 UVRAG C19orf25 CBARP TPM1 XIRP2 MKNK2 FZD3 ZNF227 CPE CPEB2
